RAB39A
Homo sapiens, Harmonizome dataset LINCS L1000 CMAP CRISPR Knockout Consensus Signatures

RAB39A, member RAS oncogene family.  (NCBI Entrez Gene Database, 54734)

Link: https://ncbi.nlm.nih.gov/gene/54734
Set type: gene perturbation
Association: gene-gene associations by differential expression of gene A following perturbation of gene B
Measurement: gene expression by L1000 assay

Increased expression (249):
ADIRF, FIS1, GNAI1, NOTCH2NLA, MGLL, HOXC6, PLAAT3, CFH, ARHGAP29, ITPR3, SPINK1, TSPAN8, PLA1A, CRISPLD2, NOTCH2, ZBTB18, UBR4, AHNAK, GLOD4, HSPB8, CFD, PLEKHA5, AGR2, TIMP1, SEMA5A,
ZBTB20, TNFAIP2, CASP2, LIMCH1, PLXNB2, NNMT, EEF1A2, RABEP2, VWF, GUSB, CDK5RAP3, SLC3A1, C4BPA, PSMD4, UGT2B28, WDR13, DHCR24, GAREM1, IGFBP4, PRKCSH, TTC39A, PFKFB3, WDTC1, DOCK9, HSPA1A,
UBA1, LY6E, TXLNA, MET, SPON2, GNG11, TMEM176B, HAL, HOXC10, TFF3, SERPING1, LPCAT1, DNAJA3, DAPK1, HIP1R, PCDH9, DUSP7, CPT1A, SEMA6A, TGM2, NBPF10, HMGN3, LPAR1, CXCL2, LAMA5,
MAGEA3, LUC7L3, DACH1, CTBP2, TNS3, CRP, PRPF3, TIMM17B, SYNM, PPARG, RBM6, BICC1, PLXND1, FOXJ3, CXCL14, SNRNP70, AGTR1, PDZK1, COL14A1, HMGCS2, FOXO4, NEFH, MT1M, SOCS2, MYH11,
TSPAN4, DAAM2, SKIC2, CHEK2, SULT1C2, PTCH1, KAZN, FGFR3, LTBP2, GBA1LP, NDUFV1, HSD17B2, YTHDF1, SF3B2, AADAC, ACADVL, FBP1, MTCL1, C1R, DNMBP, USP22, KIAA0930, KLK11, CCNF, TNFAIP6,
NKTR, PLK1, SPTAN1, WNT5A, IGFBP6, FBLN2, TSPO, RPS6KA2, FAM193A, CLEC3B, FSTL1, IGSF3, G0S2, IMPDH1, SEC16A, TNS1, LAMP1, ELAC2, ATG2A, LGALS4, EHHADH, HMG20B, PRKCZ, SCUBE2, PLIN2,
APOLD1, ADO, APOL1, BIRC3, MCM7, FGFR1, ALDH8A1, OPHN1, KANK2, SDC4, NUMA1, KCNJ16, TFPI, PPP1R3C, TRIO, RRBP1, MME, ADCY9, SIDT2, SLCO4A1, PLCB3, IGF1R, PAPSS2, NUDC, HEATR1,
ANXA4, PCCA, ADAR, CRYBG1, EDF1, LEPR, CYBA, GSTP1, CHMP2A, TNK2, CPS1, REX1BD, NUP214, EXOSC10, NCOR2, LONP2, GATA2, BIK, AQP1, COL4A3, SEPTIN2, AGRN, SPRED2, PTP4A2, PTGDS,
GPR137B, ABCA2, ALDOB, ARHGEF7, CYP2C18, RUFY3, MN1, ZCCHC24, HNRNPH1, WDR6, RET, PIK3C2B, PNISR, CDC25B, KIF18B, ZC3H11A, FAM111A, NSD2, TPD52, RAB13, RPS6KA5, IGF2BP2, SH3BP4, FKBP9, DYNC1H1,
SECISBP2L, XPO6, HNRNPA2B1, PHGDH, SAFB2, TWIST1, PHIP, PCOLCE, AXL, IGF2BP3, CBX1, LMNA, CAV1, GATM, XPNPEP1, EIF3B, JADE3, MLPH, DPF2, TBC1D9, KRT18, CDKN1C, CALCA, PRRC2C

Decreased expression (250):
COG7 LTF HS2ST1 S100A8 PTK2 PEG3 GNAS SNCA TACSTD2 HACD1 S100A9 METRN ZNF91 CAMK2N1 CD59 CSTA CSRP3 CCNB1IP1 MMP9 TPM4 HBD THBS1 CD2 FCN1 SERPINF1
LYZ CD27 LPAR6 SELENOT FABP7 OAT SELENOP SPTSSA CXADR ACTN1 CD48 CEACAM8 RGCC BCL2A1 GALNT1 INHBA DLK1 GABRP ENC1 CCN2 RGS4 BANK1 GPR65 RAD23B KRT5
BPI WDR7 COL11A1 KRT15 ASPN CCR5 FYB1 MMP8 PITX1 CAMP CD52 CPE KRT81 SLC2A3 HLA-DQA1 PIGP TMEM158 GZMK FOXG1 ID3 KYNU RSL1D1 TCEAL1 ARID4A ANXA1
MEN1 CLDN3 YIPF5 GLIPR1 DEFA4 TMEM14B SLC4A1 PEG10 ATP5F1C CD69 MGAT4A TMEM230 ACOX2 FCGBP CORO1A PAK1 DAZAP2 F3 GYPC PLN TSPAN6 UQCRC2 AP1S2 ACTG2 CADM1
SELENOF AFP GASK1B C1QBP PDE8B RCAN1 ATP6V1D TRMT2B TGFBR2 ALOX5AP CD3D EVI2A CST7 YME1L1 HTRA1 SLN SERPINA1 B3GNT2 SCRG1 PCP4 GNA13 CYP1A1 KHDRBS3 AHSP CCKBR
ABI1 GNAO1 TARBP1 SLC2A5 GDI2 MMP12 IFRD2 PRKCQ KLRB1 H1-2 POSTN TCL1A RGS10 ALAS2 TNFRSF12A PLEKHB1 SFRP4 GFAP PFN2 RNF125 MNDA FAM162A BBOX1 CCNA2 BEX4
EBAG9 STK38L STAM MAL CHI3L2 SUMO3 RPS5 CD8A AHSG IPO7 IL10RB SERPINB8 TMEM126B SH3BGR ATP6V0E2 CLEC2D YWHAH MRS2 SLC5A6 CTSB MCOLN1 TM4SF1 SELENBP1 HSD11B2 CD200
MMP11 FABP5 TFRC KRT13 PHYH CLDN4 LSP1 COMMD10 EAPP TXNL1 NELL2 STK17A LTB LCK MPO LILRA4 GZMA CGRRF1 RRS1 APOA2 ME2 SKIC8 KRT6A PCLAF SDC2
HAUS4 RCN2 TREM1 REEP5 ZNF271P CD177 GZMM LCN2 LXN ITK CHPT1 HDAC9 SEC23A SRP72 RASGRP1 S100A14 AMDHD2 RANBP9 CALD1 ITGAE SMAD4 CLEC4A UQCRFS1 CCNG1 CD9
ANXA3 RNF130 FGFBP1 NPM1 CETN2 ZNF277 JAG1 PTPN22 MAGT1 PPT1 CDC42 ATG5 CLEC7A NDUFAB1 SVIL CEL MRPL19 CLN5 RSL24D1 NMD3 GARS1 ZNF274 CDK14 SGPP1 LYRM4
